Experiment: ASCL1 KO G523NS HUMAN GSE87617 RNASEQ DOWN
Species: Homo sapiens
Database: ChEA3 benchmark signatures
Content: genes that go down after a single transcription factor is knocked out, knocked down or overexpressed (GEO study)

Genes (185):
A2M, ABHD2, ADGRG1, ADGRL3, AGAP2, AGXT, AIF1L, ALCAM, AMOT, ANXA2, ATCAY, ATF7IP, ATP5F1E, BAALC, BAMBI, BCAN, BCL6, CADM4, CAPN5, CD9, CDH2, CDK4, CENPF, CFL1, CIRBP,
COL20A1, CRMP1, DCHS1, DCX, DDR1, DNMT1, EEF1A1, EEF2, EFTUD2, EPHA3, ETV1, FABP7, FADS2, FAM107B, FGFBP3, FREM2, FTL, FUS, GAPDH, GPM6B, GPRC5B, GRIA2, GRIK3, GRIN2B, HNRNPA0,
HNRNPA1, HNRNPA3, IDH1, ILDR2, ILF3, KANK1, KCND3, KLHDC8A, LAMC1, LPL, LSAMP, MAML2, MARCHF9, MARCKSL1, MDM2, MEGF10, METAP2, MKI67, MMP16, MT-CO1, MT-CO2, MT-CO3, MT-CYB, MT-ND4L, MT-ND5,
MTCL2, MTSS1, NAP1L1, NAV1, NCAM1, NEK6, NLGN3, NOTCH1, NOTCH3, NTRK2, OLIG2, P2RX7, PCDH15, PCDHGA6, PCDHGC3, PDGFRA, PEG3, PJA2, PLXNB3, PMP2, PREX1, PRPF8, PRRC2A, PRRC2B, PTN,
PTPN13, PTPRG, PTPRZ1, QKI, RACK1, REV3L, RNF157, ROBO1, RPL12, RPL13A, RPL15, RPL17, RPL19, RPL21, RPL23AP42, RPL26, RPL27A, RPL30, RPL32, RPL36, RPL36AL, RPL37, RPL39, RPL4, RPL41,
RPL7A, RPLP0, RPLP1, RPS11, RPS15A, RPS17, RPS23, RPS24, RPS27, RPS3, RPS3A, RPS6, RPS7, S100B, SALL1, SCARB2, SCD5, SCRG1, SDC3, SEC14L1, SEMA5A, SEMA6D, SEPTIN9, SEZ6L, SH3PXD2B,
SHC3, SLC35F1, SMARCA4, SMOC1, SOX4, SOX6, SOX9, SPRY4, SRI, SRRM2, ST8SIA5, STMN1, SYT11, TANC2, TCF12, TNC, TOP2A, TRAF4, TRAM2, TRIB2, TRIM9, TRIO, TSPAN31, TSPO, TTYH1,
TUBA1A, TUBA1B, TUBB2A, TUBB2B, UBC, USP54, VCAN, VIM, WSCD1, ZEB1
